Gene list: BRD-A01320529_salmeterol_VCAP_6.0_h_10.0_um
Species: Homo sapiens
Database: Harmonizome dataset LINCS L1000 CMAP Signatures of Differentially Expressed Genes for Small Molecules
Set type: small molecule perturbation
Association: gene-small molecule associations by differential expression of gene following small molecule perturbation
Measurement: gene expression by L1000 assay

Increased expression (126):
STXBP6, PDE4B, GRB10, PER1, XBP1, CALD1, DUSP10, BASP1, ZBTB10, KCNK1, MAFF, MAGEA12, RAP1GAP, FOXO3, FERMT2, LTF, PDK4, HLA-DQA1, ABCF3, SPOCK1, ITGAV, LDLR, MSX1, ARMCX3, SLC26A2,
HMGCR, MAPK6, XIST, CDKN1A, TNFAIP3, REG1A, CYTH1, RARRES1, HNRNPDL, HMGCS1, ADA, PCTP, PIR, ASRGL1, AGR2, KAT6B, BIK, MSMO1, TMEM100, PALLD, RGS2, DLX2, ELOVL5, NR4A3, NFKBIA,
LGMN, APPBP2, SERPINA1, DNAJB1, PLAT, EDEM1, SERPINA3, SIK1, IL6ST, MAPKAPK2, DST, MAGEA3, MAGEA6, TIPARP, ALDH1A3, TSKU, DNM1L, SLC30A1, PLIN2, JMJD6, PIP4K2A, MUC5B, TSPYL2, PRAME, ANKRD10,
LXN, C1orf115, LPXN, IDI1, PSD3, EIF5A, INPP1, ACSL3, DCXR, SERPINA5, KRT81, ELAPOR1, MAPK1IP1L, ANPEP, TFF1, CSK, HMOX1, HERPUD1, CREM, HSPA2, CXCL13, SYNM, FKBP5, ATP1B1, RCAN1,
RANBP2, MAP7, CHST2, SERTAD2, ACTN1, GATA3, NKX3-1, INSIG1, TGFBI, PDLIM5, DDIT4, SLC39A14, 1060P11.3, ADAMTS1, CYP1A1, EZR, SLC19A2, SLC25A13, ABHD4, SPDEF, SLC5A6, TNC, TBX3, ALDOB, CYP1B1,
MALT1

Decreased expression (67):
- ADGRE5 (adhesion G protein-coupled receptor E5)
- ADGRG6 (adhesion G protein-coupled receptor G6)
- ADRB2 (adrenoceptor beta 2)
- APOBEC3G (apolipoprotein B mRNA editing enzyme catalytic subunit 3G)
- ASPN (asporin)
- BST2 (bone marrow stromal cell antigen 2)
- CACNA1A (calcium voltage-gated channel subunit alpha1 A)
- CCDC85B (coiled-coil domain containing 85B)
- CCL5 (C-C motif chemokine ligand 5)
- CD24 (CD24 molecule)
- CRIM1 (cysteine rich transmembrane BMP regulator 1)
- CX3CR1 (C-X3-C motif chemokine receptor 1)
- DIAPH2 (diaphanous related formin 2)
- DKK2 (dickkopf Wnt signaling pathway inhibitor 2)
- EDNRA (endothelin receptor type A)
- EIF4EBP1 (eukaryotic translation initiation factor 4E binding protein 1)
- ENO1 (enolase 1)
- ERLIN2 (ER lipid raft associated 2)
- FBL (fibrillarin rRNA 2'-O-methyltransferase)
- GAS2 (growth arrest specific 2)
- GSTM3 (glutathione S-transferase mu 3)
- HLA-B (major histocompatibility complex, class I, B)
- HLA-DQB1 (major histocompatibility complex, class II, DQ beta 1)
- HLA-G (major histocompatibility complex, class I, G)
- HOPX (HOP homeobox)
- ID4 (inhibitor of DNA binding 4)
- IFI16 (interferon gamma inducible protein 16)
- IFI44L (interferon induced protein 44 like)
- IFIT1 (interferon induced protein with tetratricopeptide repeats 1)
- IFIT3 (interferon induced protein with tetratricopeptide repeats 3)
- IGFBP3 (insulin like growth factor binding protein 3)
- IMPA2 (inositol monophosphatase 2)
- INAVA (innate immunity activator)
- ITGAM (integrin subunit alpha M)
- LAMA4 (laminin subunit alpha 4)
- LAMP5 (lysosome associated membrane protein 5)
- LGALS8 (galectin 8)
- LTB (lymphotoxin beta)
- MET (MET proto-oncogene, receptor tyrosine kinase)
- MX1 (MX dynamin like GTPase 1)
- MX2 (MX dynamin like GTPase 2)
- MYC (MYC proto-oncogene, bHLH transcription factor)
- NAP1L1 (nucleosome assembly protein 1 like 1)
- NIBAN1 (niban apoptosis regulator 1)
- NR2F1 (nuclear receptor subfamily 2 group F member 1)
- OAS1 (2'-5'-oligoadenylate synthetase 1)
- PDGFC (platelet derived growth factor C)
- PLEKHJ1 (pleckstrin homology domain containing J1)
- PLK2 (polo like kinase 2)
- PPT1 (palmitoyl-protein thioesterase 1)
- PRR7 (proline rich 7, synaptic)
- REXO2 (RNA exonuclease 2)
- RGS4 (regulator of G protein signaling 4)
- RGS5 (regulator of G protein signaling 5)
- SNX10 (sorting nexin 10)
- SOX11 (SRY-box transcription factor 11)
- TAGLN2 (transgelin 2)
- TLE1 (TLE family member 1, transcriptional corepressor)
- TMEM97 (transmembrane protein 97)
- TNFSF10 (TNF superfamily member 10)
- TNFSF13 (TNF superfamily member 13)
- TP53 (tumor protein p53)
- TRIB1 (tribbles pseudokinase 1)
- TSPAN4 (tetraspanin 4)
- TSPAN8 (tetraspanin 8)
- UCHL1 (ubiquitin C-terminal hydrolase L1)
- WNT5A (Wnt family member 5A)
